Set: PKN2.PRKACA.PRKCE.ROCK1.ROCK2 CPC005 HA1E 6H:BRD-K44084986-001-02-1:10
Species: Homo sapiens
Database: KEA3, L1000FWD kinase drug targets library
Content: genes that change under drugs that target the kinase (L1000)

Genes (401):
FXYD3 HPRT1 RRP12 AKR1B1 METRN C1R RNF167 CD177 NFKBIA RPS4Y1 CFH SAXO6 EIF4G1 GLUL APOBEC3G PRG2 SMARCC1 GATM PFKP COBL HS2ST1 TCTA FGFR3 WIPF1 CDKN1C
SRP72 SON IGFBP2 ATP10B MAPT HOPX HERC6 SERPINB4 NEDD9 MYLK TXNIP DMD PEG10 LHX2 AREG GATA3 ALCAM IQGAP1 CHGB SLC39A6 MDK CD24 CCL5 FBXL12 ASCC1
KRT19 ARL8B SFTPB JAG1 UPK1B IRF2 LSM5 YTHDF1 RPL37A RAB2A CSGALNACT1 CLEC2B CDH3 DTX4 SORT1 S100A7 PTPRE CKB DKK1 GJA1 HOXB6 CST6 FLNA CCND1 MACROH2A1
NCALD PON3 RAD51AP1 IGFBP5 CD58 KRT18 WNT5A TFF3 FBLN1 CFI CYP4B1 IRS2 HBEGF MAN1C1 LILRA2 NRN1 HACD2 FOXO4 ARHGDIB CAP1 SINHCAF CD40 BCAS1 IFI44L SLC2A10
HOXA10 KLK8 SYNCRIP SERPINE1 ID3 STUB1 F3 SYNPO BPIFA1 KLF10 PBX1 EDN1 HEXB CDKN1B FBXL7 AZU1 PRR7 CTDSP1 RNASE2 HBD IFI16 PLAU TMEM158 RGS4 SLPI
FANCL MMP10 SPARCL1 SEPTIN10 EFS FABP4 TLE2 CA1 IER3 ACKR3 MICAL2 AQP3 ODC1 BCL2A1 KRT6A TBC1D9B TOX3 ZNF232 ALDH3B2 ACOT9 LDLR AOC1 CALD1 JUN GRN
CLU SLC25A11 KRT7 FABP7 TDG BSPRY PEG3 KCNJ2 CYP1B1 S100P MT1E CLDN18 RABGAP1L CAMP NT5E RPL27A RHOH CAVIN1 RNASE4 DDX21 MEF2C MOK PDE1A OAS2 ZBTB18
MFNG ENC1 PACSIN3 STON1 FBP1 TUSC3 LAMA2 CXCL14 CRYBG1 YBX1 AMIGO2 CYTL1 DDB1 TNFSF10 DHRS2 FABP5 PI3 MECOM ADD3 FBXO21 MAGED2 PLIN2 NRP1 COL10A1 DDX3Y
E2F8 DICER1 HOXD1 PRSS2 CCNE1 B4GALT1 DLK1 NDP THBS1 PTTG1 MARCKSL1 SLC75A1 TEK ORC1 GSN DDC FHL1 CADPS2 LGALS3BP LYZ RAB31 SNRNP25 PTS XIST TNFRSF12A
CCN1 MT1H POLG2 CPM RARRES1 MFHAS1 PSD3 LYPD3 CHIT1 TRHDE PLLP CALCA CXCL5 TNS1 DYRK2 CHST2 APOC1 ABHD2 DNA2 CTSG CCL20 SAT1 VASH1 VCAN RXRA
CKS2 UBE3B SERPINB3 MLEC CRABP2 MT1G IL1A FILIP1L TPST2 PCP4 RPLP2 TIMM17B SEPTIN6 CTSB TFPI FLRT2 ST14 PLPP3 PDCD4 RPS11 SSBP2 BCAM PLD1 ARHGEF40 NPY
IFITM1 FAM13A BRD3 UPP1 QPRT MYO1B EIF5A ANXA3 ST6GAL1 PPP1R1A S100A8 ITGAM MMP7 TM9SF3 CDKN2C KLF6 NPAS2 AKAP1 ID2 MYC SORD CREB1 MYBL1 CALM3 TNFAIP6
MAFB SMARCA1 SLC16A5 LBH IGHM HEY1 RNASE3 FXYD2 IDH2 SNRPE CPVL RRP1B SPON1 MMP9 LAMA5 DCLK1 DUSP3 SUPV3L1 TSPAN12 GREM1 CLC IGHD RPL38 ID1 PLOD2
CRYAB IFI44 ACTN1 PDLIM5 NDRG2 LST1 TRIL NCOA1 TNFRSF11B CLDN3 YWHAE SRC ELK3 KYNU NPTXR EEF1D BAALC KRT13 CLDN10 CDC20 PGGHG RBP1 ASCL1 CHST1 DSP
PLK2 PSMA7 PLAUR TMEM132A S100A6 EI24 LMNA LIMCH1 CTSZ EGF PRR16 IGF1 PIP CARS1 TCF12 HACD1 ITM2C SEMA4C PIEZO2 CAMK2N1 DLC1 NPTX2 CCN2 MT1X EXPH5
TCF4 UST MT1HL1 PPOX DDX1 SFRP1 DHRS1 CREB3L2 PTGES PPFIBP1 LY6E TLE5 HLA-DQA1 GABRE TNFRSF10B ACOT7 ZFP36L2 TASOR2 NR2F1 EGFL6 CORO1C FIS1 ACAA1 IGHMBP2 PALLD
PDGFD
